Impact Hyperrlnc Knockdown Pericyte GSE92887 1
Homo sapiens, Enrichr library RNAseq Automatic GEO Signatures Human

Study: GSE92887
Set type: genes differentially expressed between conditions of a GEO RNA-seq study

Up-regulated or higher (250):
AADACP1, ABCA7, ABI3, AC009237.8, ACVR2B, ADAM8, AGBL3, AMH, ANGPTL4, ANPEP, AP3M2, APLN, ARRDC2, ARSL, ASPM, ATCAY, ATP13A1, BLM, BRCA1, BRCA2, BRD2, BRD8, BZW1P2, C16orf46, C18orf54,
CAMK1G, CASP8, CCAR2, CCDC15, CCDC181, CCNF, CCP110, CD79B, CDC20, CDC42EP4, CDCA2, CDCA5, CDK5R1, CDS1, CDT1, CENPE, CENPF, CEP135, CHAF1A, CHTF18, CILP2, CIMIP6, CIT, CKAP2, CKAP2L,
CLCN4, CLDN7, CLSPN, COL17A1, CYP1A1, DCLRE1B, DGAT2, DHX33, DOCK4, DTL, DYNLT2, ELK3, EME1, EMP2, ENO2, EPHA2, ERCC6L, ERVMER34-1, ESCO2, ESPL1, ETV1, ETV4, EXO1, FABP4, FAM43B,
FANCE, FANCI, FBXW9, FEN1, FHOD1, FLVCR2, FOSL1, FSCN3, GAL, GALNT14, GEMIN4, GINS3, GINS4, GLDC, GLUL, GNGT2, GPR37, GPR55, GPRIN1, GRAMD1C, GTF3C4, H1-1, H2AC25, H2AX, H2BC18,
H2BC19P, H2BC21, H2BC26, H2BC7, H2BC9, HASPIN, HBEGF, HJURP, HMGA1, HROB, IER5, IFI30, IGSF9, IL1B, INSC, IRS1, ISM1, ITGB7, KDR, KIAA1549L, KIF27, LCK, LCP2, LRRC8C, LRWD1,
MAJIN, MARS2, MATN4, MCM10, MCM2, MCM4, MCM7, MGME1, MIR1199, MKI67, MLKL, MRNIP, MT1E, MT1L, MT2A, MTBP, MYCL, MYH15, NCAPD2, NEFH, NFKBIB, NFKBID, NOP56, NUP50, OLAH,
ORC1, ORC6, PDE2A, PER1, PHLDA1, PKN3, PKP1, PLAUR, PLCXD1, PLEK2, PLK1, POLA2, POLD3, POLE, POLR1G, PREX1, PRR11, PSMC3IP, PSMD2, PTPRH, RAC2, RASSF1, RBM15, RBM38, RBM43,
RCL1, REEP4, REM2, RGL2, RHEBL1, RIMS2, RIN1, RMI2, RNF44, ROBO4, ROPN1L, RP11-564D11.3, RP11-872D17.8, RPLP0P2, RPS3AP5, SACK1D, SASS6, SCARF1, SEMA7A, SENP3-EIF4A1, SERPINF2, SF3A2, SH3TC1, SLC20A1, SLC25A37,
SLC37A2, SLC43A3, SLC6A15, SLIT2, SMC2, SOCS1, SOCS3, SPACDR, SPATA33, SPEF1, SPIN4, SPINT1, SPRED3, SPRY4, SRRT, STARD8, STC1, STX1A, TACC3, TBX2, TBX3, TCF19, TGFBR2, THPO, TIMELESS,
TLNRD1, TSPYL2, TUBA5P, TWNK, UBALD2, ULK3, UNC119B, UNC93B1, WBP11, WDR54, WRAP53, XDH, ZCCHC18, ZMYND10, ZNF317, ZNF473, ZNF530, ZNF551, ZNF574, ZNF726, ZNF732, ZNF768, ZNF792, ZNF844, ZSCAN29

Down-regulated or lower (250):
ACOX3, ACTA2, ACTN1, ALDH1B1, ALDH1L2, ALDH6A1, ANTXR1, ANXA6, APOOL, ARB2A, ARL15, ASAP3, ASCC3, ATF6, ATP7A, ATXN10, AVEN, BABAM2, BBS9, BCKDHB, BMPR1A, BORCS5, BRMS1L, C5orf46, CACNA2D1,
CALHM5, CAPZB, CCDC6, CCDC81, CCPG1, CDKN2B, CEP170B, CFH, CGNL1, CHSY3, CLHC1, CLIP1, CLPTM1L, CNN1, CNN2, COG5, COMMD7, COPZ2, CPQ, CREB5, CSRP1, CSRP2, CUX1, CX3CL1, DAPK3,
DCAF10, DDAH1, DEGS1, DEPTOR, DES, DGKQ, DIP2C, DIPK1A, DIXDC1, DMPK, DMXL1, DNAJC3, DOCK1, DORIP1, DPYSL3, DSTN, DYM, ELN, ENAH, EPAS1, ERBIN, EVI5L, EXOC4, EXOC6, EXOC6B,
EXT1, FAM234A, FBH1, FBLIM1, FBXL17, FERMT2, FIG4, FILIP1L, FOXN3, G6PD, GBE1, GBP1, GCLC, GCNT4, GHR, GLB1, GLS, GMDS, GOLM2, GPC4, GRAMD2B, GRIP1, GSN, GTF2IP4, GUCY1A2,
HDAC8, HGF, HSPB1, IFT172, IGFBP7, IKZF2, IMMP2L, INHBA, ISG15, JAZF1, KCNT2, KIAA0513, KLHL29, L3HYPDH, LAMA2, LAMP1, LHFPL6, LIMA1, LMBR1, LMCD1, LMF1, LMOD1, LOXL1, LPCAT3, LRBA,
LRP1B, LYRM4, MAN2A1, MAP3K7CL, MAP4K3, MCU, ME1, MED13, MEGF8, MEIS3, MFAP4, MGMT, MINK1, MMP16, MOSPD2, MSI2, MSMO1, MSRB3, MXRA7, MYO9B, NAALADL2, NACC2, NBAS, NBEA, NBEAL1,
NEGR1, NEXN, NPTN, NREP, PACS2, PARVA, PATJ, PBX1, PCBP4, PCSK7, PDCD6IP, PEPD, PGAP3, PGM1, PHACTR2, PLAC9, PLCB4, POLK, PPFIA1, PPP1R3C, PPP6R2, PRKACB, PRKD1, PTGIS, PTPN13,
PTPRG, QKI, QTMAN, RAB23, RABGAP1L, RAMP1, RAPGEF1, RASA4, RASSF2, RASSF3, RNF41, ROGDI, ROR1, RP11-274B21.12, RPS6KA2, RSU1, RTL8C, SCRN3, SDK2, SEL1L3, SERAC1, SH3BGRL, SH3PXD2A, SIL1, SIPA1L1,
SIRPA, SLC22A23, SLC25A16, SLC39A11, SLC9A9, SMUG1, SMYD3, SND1, SNTB2, SNX29, SPEG, SPIDR, SRF, SSPN, ST3GAL3, STARD4, STAU2, STK38L, STK39, STX12, STYX, SYNC, TAGLN, TBC1D5, TBCK,
TDRD7, TEAD1, TGFBR1, TMEM117, TMEM135, TMTC3, TNS1, TPM2, TRIM2, TRIT1, TSPAN2, TTC3, UBE2E2, UBE2H, USP9Y, UST, VASN, VGLL3, VPS41, VPS8, WDR41, WHR1, WIPF2, ZER1, ZMYM4
